# CPC006 HCC515 24H-BRD-K66792149-11.1

Organism: Homo sapiens
Source: Enrichr library LINCS L1000 Chem Pert
Set type: genes differentially expressed after treatment with a drug or compound
Resource: https://clue.io/

Up-regulated or higher (67):
AMDHD2, AMZ2, ANKRD12, ANP32A, AP1M2, APOE, ASRGL1, ATP6V1C1, BIRC3, BTF3P11, C2CD5, C6orf62, CCL25, CCR9, CD81, CDHR1, CEP76, CEP97, CHRNA9, CLN3, COL8A2, DCAF10, DNAH9, DYNC2LI1, EDEM3,
EP300, EPS8, ERLIN1, FAM149B1, FAM234B, HEBP1, HEMK1, HLF, HLTF, HTR5A, INVS, JUN, KIF2C, LOX, NALF1, NALF2, NPBWR2, NR0B1, OR1D2, PHKB, PLXDC1, PLXNA1, PMAIP1, PMM2, PMP22,
PPARG, PROS1, PTK2B, RFPL2, RFX1, RNF34, RPAP1, SH3BP5, SIKE1, SYK, SYNGR3, TAF6, TANC2, THAP11, TNFAIP8, TRIM13, UBQLN2

Down-regulated or lower (84):
RPL39L BMAL1 PUF60 RETREG2 FXYD3 COL5A1 AURKA ATP5MJ CDC16 MARS1 ACTB IGF1R B3GNT3 BCL6 DEGS1 MTCL1 EED FOLH1 KIF14 GTF2E2 ASCL1 GABBR1 DENR TRAM2 ELMO1
CIAO3 BIRC2 CD8B LSR GTF2H3 DCAKD FBXW4P1 BTN3A1 ADGRA2 ATP8B4 CD247 COL4A6 AMD1 COX7A2 ODAD2 NRIP3 ATP6V0A1 ANK1 ABHD5 EIF5A EGFR TGFBR2 APAF1 APPBP2 IKBKE
ARL1 TM4SF1 FRAT2 CNOT4 OXCT1 FYN ATN1 CLEC7A APRT BTD GABRG2 CALCRL ARHGAP33 CD47 GPATCH3 CCL22 WASF3 IPO9 ZNF10 BTBD7 HBB CLPX STAT5B COPS7B KIFBP
GPR161 COL10A1 COPS8 GNG5 ANKRD27 ADGRE3 SACK1E TIMM17B GPLD1
